BB-73-ZW70_1uM
Homo sapiens, Harmonizome dataset NIBR DRUG-seq U2OS MoA Box Gene Expression Profiles

Dose=1uM (Novartis)

Set type: drug perturbation
Association: gene-drug perturbation associations by differential expression of gene following drug perturbation
Measurement: gene expression by RNA-seq

Increased expression (9):
FKBP1A, RPS9, CYB5R3, RPLP2, CENPM, PRMT8, RPS21, RPS29, RPL5

Decreased expression (3):
PPP1R8, ERN1, DNAJC5
